Betamethasone dipropionate_SK-MEL-2
Homo sapiens, Harmonizome dataset Tahoe Therapeutics Tahoe 100M Perturbation Atlas

Betamethasone dipropionate perturbation in SK-MEL-2 cell line (Tahoe Therapeutics)

Set type: drug perturbation
Association: gene-drug perturbation associations by differential expression of gene following drug perturbation
Measurement: gene expression by RNA-seq

Increased expression (100):
FMN1, AKAP12, HSPA5, TXNRD1, VIM, NPM1, GOLGA4, KAZN, IGF2BP2, FNDC3B, PABPC1, ANKRD28, SQSTM1, FN1, RTN4, ANKRD1, MAP2K1, KPNB1, TBC1D8, MMAB, CALD1, ZMYND8, SERPINE1, CANX, GAPDH,
MSN, HSP90B1, RAB7A, CXCL8, ABLIM3, PLAT, AKAP13, ICAM1, ELL2, HSP90AB1, PKM, CSDE1, GARS1, FOXO3, OXSR1, MYH9, ANXA5, LDHA, TNPO1, THOC2, IL1RAPL1, EIF1, SFTPA2, PCLO, FAM13B,
SET, CDK6, CAMTA1, ARHGAP26, EPS8, HSPD1, ZKSCAN1, NAMPT, FSTL5, LOC112694756, ABI1, ANXA2, ATP13A3, PTPN12, ACTR2, SOD2, BRWD3, ZFAND3, HSPA9, IL6ST, NPC1, POTEF, RPS6KA3, SERPINE2, IQGAP1,
PMEL, GOLGB1, ERBIN, XRCC6, GRAMD1B, DCBLD2, ARMC8, NAV2, ZBTB38, MAX, PTBP2, GNB4, RNF145, PGK1, GART, SSB, ROCK2, ACTG1, DYNC1H1, DNAJC2, PUM2, MIB1, ITCH, ATRN, COA1

Decreased expression (100):
- NLGN1 (neuroligin 1)
- MT2A (metallothionein 2A)
- IMMP2L (inner mitochondrial membrane peptidase subunit 2)
- SERPINA3 (serpin family A member 3)
- LSAMP (limbic system associated membrane protein)
- NRG3 (neuregulin 3)
- RAD51B (RAD51 paralog B)
- TMSB10 (thymosin beta 10)
- PTK2 (protein tyrosine kinase 2)
- SLC39A11 (solute carrier family 39 member 11)
- CFAP20DC (CFAP20 domain containing)
- AGAP1 (ArfGAP with GTPase domain, ankyrin repeat and PH domain 1)
- FMNL2 (formin like 2)
- CADM1 (cell adhesion molecule 1)
- MDGA2 (MAM domain containing glycosylphosphatidylinositol anchor 2)
- LRMDA (leucine rich melanocyte differentiation associated)
- MAGI2 (membrane associated guanylate kinase, WW and PDZ domain containing 2)
- MAGI3 (membrane associated guanylate kinase, WW and PDZ domain containing 3)
- AUTS2 (activator of transcription and developmental regulator AUTS2)
- IGF1R (insulin like growth factor 1 receptor)
- CHST11 (carbohydrate sulfotransferase 11)
- DIP2C (DIP2 acetate--CoA ligase C (putative))
- SOX5 (SRY-box transcription factor 5)
- IL1RAP (interleukin 1 receptor accessory protein)
- MAML3 (mastermind like transcriptional coactivator 3)
- FHIT (fragile histidine triad diadenosine triphosphatase)
- CENPF (centromere protein F)
- ZBTB20 (zinc finger and BTB domain containing 20)
- B2M (beta-2-microglobulin)
- TNIK (TRAF2 and NCK interacting kinase)
- FOXP1 (forkhead box P1)
- TBC1D22A (TBC1 domain family member 22A)
- ZCCHC7 (zinc finger CCHC-type containing 7)
- FRMD4A (FERM domain containing 4A)
- SEPTIN9 (septin 9)
- PFKFB4 (6-phosphofructo-2-kinase/fructose-2,6-biphosphatase 4)
- ASPM (assembly factor for spindle microtubules)
- DIAPH2 (diaphanous related formin 2)
- ATXN1 (ataxin 1)
- CELF2 (CUGBP Elav-like family member 2)
- MICAL3 (microtubule associated monooxygenase, calponin and LIM domain containing 3)
- CNIH3 (cornichon family AMPA receptor auxiliary protein 3)
- INTS6 (integrator complex subunit 6)
- FTL (ferritin light chain)
- RNF213 (ring finger protein 213)
- IGFBP3 (insulin like growth factor binding protein 3)
- DLGAP1 (DLG associated protein 1)
- ASPH (aspartate beta-hydroxylase)
- ZMIZ1 (zinc finger MIZ-type containing 1)
- CUX1 (cut like homeobox 1)
- ENO2 (enolase 2)
- ZNF638 (zinc finger protein 638)
- KDM4C (lysine demethylase 4C)
- STMN1 (stathmin 1)
- MBNL1 (muscleblind like splicing regulator 1)
- CNKSR3 (CNKSR family member 3)
- RRBP1 (ribosome binding protein 1)
- SPTBN1 (spectrin beta, non-erythrocytic 1)
- ACTN4 (actinin alpha 4)
- SMYD3 (SET and MYND domain containing 3)
- ARID1B (AT-rich interaction domain 1B)
- BZW2 (basic leucine zipper and W2 domains 2)
- NAP1L1 (nucleosome assembly protein 1 like 1)
- BBX (BBX high mobility group box domain containing)
- SDK1 (sidekick cell adhesion molecule 1)
- MYO10 (myosin X)
- PMEPA1 (prostate transmembrane protein, androgen induced 1)
- ABTB2 (ankyrin repeat and BTB domain containing 2)
- PHF21A (PHD finger protein 21A)
- TBL1XR1 (TBL1X/Y related 1)
- NRXN3 (neurexin 3)
- SRPK2 (SRSF protein kinase 2)
- RBMS3 (RNA binding motif single stranded interacting protein 3)
- PIK3R3 (phosphoinositide-3-kinase regulatory subunit 3)
- RNF19A (ring finger protein 19A, RBR E3 ubiquitin protein ligase)
- ST6GAL1 (ST6 beta-galactoside alpha-2,6-sialyltransferase 1)
- ARB2A (ARB2 cotranscriptional regulator A)
- SPARC (secreted protein acidic and cysteine rich)
- CDK13 (cyclin dependent kinase 13)
- ENTHD1 (ENTH domain containing 1)
- PTMA (prothymosin alpha)
- CABIN1 (calcineurin binding protein 1)
- EFCAB13 (EF-hand calcium binding domain 13)
- CDH13 (cadherin 13)
- PTPRM (protein tyrosine phosphatase receptor type M)
- ARFGEF3 (ARFGEF family member 3)
- EFNA5 (ephrin A5)
- EHBP1 (EH domain binding protein 1)
- KCNQ5 (potassium voltage-gated channel subfamily Q member 5)
- MTHFD1L (methylenetetrahydrofolate dehydrogenase (NADP+ dependent) 1 like)
- IFI44L (interferon induced protein 44 like)
- HJURP (Holliday junction recognition protein)
- TPD52 (tumor protein D52)
- AFF1 (ALF transcription elongation factor 1)
- DIP2B (DIP2 acetate--CoA ligase B (putative))
- WDPCP (WD repeat containing planar cell polarity effector)
- TNS1 (tensin 1)
- LHFPL2 (LHFPL tetraspan subfamily member 2)
- PTPRF (protein tyrosine phosphatase receptor type F)
- PDE8A (phosphodiesterase 8A)
